Organism: Homo sapiens
Source: Enrichr library LINCS L1000 Chem Pert
Set type: genes differentially expressed after treatment with a drug or compound
Resource: https://clue.io/

Up-regulated or higher (85):
- SPRY2 (sprouty RTK signaling antagonist 2)
- ABHD4 (abhydrolase domain containing 4, N-acyl phospholipase B)
- EPAS1 (endothelial PAS domain protein 1)
- INSM1 (INSM transcriptional repressor 1)
- HOXB7 (homeobox B7)
- H2BC9 (H2B clustered histone 9)
- EGR1 (early growth response 1)
- ATF3 (activating transcription factor 3)
- DUSP6 (dual specificity phosphatase 6)
- KRT23 (keratin 23)
- ACKR3 (atypical chemokine receptor 3)
- DNAJB6 (DnaJ heat shock protein family (Hsp40) member B6)
- YBX3 (Y-box binding protein 3)
- RALGDS (ral guanine nucleotide dissociation stimulator)
- MTA1 (metastasis associated 1)
- FST (follistatin)
- EMP1 (epithelial membrane protein 1)
- CLEC2B (C-type lectin domain family 2 member B)
- H2BC5 (H2B clustered histone 5)
- LMNA (lamin A/C)
- RELB (RELB proto-oncogene, NF-kB subunit)
- RCAN1 (regulator of calcineurin 1)
- ACTN4 (actinin alpha 4)
- RPS27L (ribosomal protein S27 like)
- PMAIP1 (phorbol-12-myristate-13-acetate-induced protein 1)
- CES2 (carboxylesterase 2)
- MFAP5 (microfibril associated protein 5)
- ASPN (asporin)
- DKK1 (dickkopf Wnt signaling pathway inhibitor 1)
- CPE (carboxypeptidase E)
- ZMAT3 (zinc finger matrin-type 3)
- MX2 (MX dynamin like GTPase 2)
- ZIC1 (Zic family zinc finger 1)
- CDKN1A (cyclin dependent kinase inhibitor 1A)
- HDAC6 (histone deacetylase 6)
- GADD45A (growth arrest and DNA damage inducible alpha)
- TRAC (T cell receptor alpha constant)
- PDGFD (platelet derived growth factor D)
- ISG15 (ISG15 ubiquitin like modifier)
- IER5 (immediate early response 5)
- PRKCH (protein kinase C eta)
- SCGB2A2 (secretoglobin family 2A member 2)
- RTP4 (receptor transporter protein 4)
- P4HTM (prolyl 4-hydroxylase, transmembrane)
- FOSL1 (FOS like 1, AP-1 transcription factor subunit)
- CLGN (calmegin)
- KLF4 (KLF transcription factor 4)
- KRT6B (keratin 6B)
- HPGD (15-hydroxyprostaglandin dehydrogenase)
- H3C10 (H3 clustered histone 10)
- H2BC12L (H2B clustered histone 12 like)
- RNASE1 (ribonuclease A family member 1, pancreatic)
- KRT14 (keratin 14)
- POSTN (periostin)
- TNFRSF10B (TNF receptor superfamily member 10b)
- GDF15 (growth differentiation factor 15)
- H2BC6 (H2B clustered histone 6)
- ACTA2 (actin alpha 2, smooth muscle)
- TOB1 (transducer of ERBB2, 1)
- CCL4 (C-C motif chemokine ligand 4)
- SDC1 (syndecan 1)
- AREG (amphiregulin)
- PHLDA1 (pleckstrin homology like domain family A member 1)
- MTSS1 (MTSS I-BAR domain containing 1)
- LGALS4 (galectin 4)
- GIMAP6 (GTPase, IMAP family member 6)
- IFI27 (interferon alpha inducible protein 27)
- DDB2 (damage specific DNA binding protein 2)
- SLC25A6 (solute carrier family 25 member 6)
- H2BC12 (H2B clustered histone 12)
- KLF5 (KLF transcription factor 5)
- FXYD3 (FXYD domain containing ion transport regulator 3)
- THBS4 (thrombospondin 4)
- PTPRN2 (protein tyrosine phosphatase receptor type N2)
- MMP10 (matrix metallopeptidase 10)
- APOD (apolipoprotein D)
- SFN (stratifin)
- XIST (X inactive specific transcript)
- SESN1 (sestrin 1)
- HBB (hemoglobin subunit beta)
- H1-2 (H1.2 linker histone, cluster member)
- H2AC6 (H2A clustered histone 6)
- FDXR (ferredoxin reductase)
- HOXD1 (homeobox D1)
- COL3A1 (collagen type III alpha 1 chain)

Down-regulated or lower (73):
ADGRL2 AK4 AKR1C3 ATP2B4 ATP6V1D BICC1 BNIP3 C7 CAPG CBR1 CBR3 CCL2 CDH2 CEP15 CETN2 CTSC DDIT4 DHCR24 DMTF1 DYNLT3 EDNRA ENO2 ETV1 FAM162A FDFT1
FOLR1 GLIPR1 HAT1 HK2 HS3ST3A1 HSPB8 IDI1 IGFBP5 INSIG1 ITGAE KCNJ16 KDM3A LOC100505650 MARCO MBNL1 MGP MLLT11 MSMO1 NEBL NPR3 NUPR1 OAT P4HA1 PAX8 PDZK1IP1
PGK1 PGM1 PLOD2 PPP1R3C PRKD3 PTGDS QPCT SCD SFRP1 SFTPC SFTPD SLC39A8 SLIT2 SPAG4 SPOCK1 STC1 SVIL TACSTD2 TCTN1 TMEM47 TNC VCAN WNT5A

Gene set: LJP008 HA1E 24H-AZ20-3.33
